Organism: Homo sapiens
Source: Harmonizome dataset LINCS L1000 CMAP Signatures of Differentially Expressed Genes for Small Molecules
Set type: small molecule perturbation
Association: gene-small molecule associations by differential expression of gene following small molecule perturbation
Measurement: gene expression by L1000 assay

Increased expression (59):
TFF3, PDGFD, LPIN1, H1-0, DSP, RABAC1, CD8A, SAT1, SQLE, TUBB2B, THBS2, 1060P11.3, KLF6, SERPINB5, RFTN1, IRF6, DDIT4, CPA3, FDFT1, KIF5C, SCD, TUBB2A, CD40, HMGCR, NIBAN1,
ISG20, SLC2A6, TRIM2, TIMP1, GRN, SCGB2A2, APOD, RND3, SFN, SPRED2, IFI27, CPB1, RAP1GAP, CEP57, CST1, HMOX1, CDKN1A, VEGFA, INSIG1, BTG1, WIPI1, DUSP4, GLUL, ASNS, IL32,
HOPX, CHGB, ZNF91, RHOQ, GPNMB, ALDOC, KRT23, PHLDA1, AREG

Decreased expression (33):
- ADI1 (acireductone dioxygenase 1)
- ANK3 (ankyrin 3)
- ATAD2 (ATPase family AAA domain containing 2)
- AURKA (aurora kinase A)
- BDH1 (3-hydroxybutyrate dehydrogenase 1)
- BIRC5 (baculoviral IAP repeat containing 5)
- BUB1 (BUB1 mitotic checkpoint serine/threonine kinase)
- CCNA2 (cyclin A2)
- CCNB2 (cyclin B2)
- CDCA3 (cell division cycle associated 3)
- CDK1 (cyclin dependent kinase 1)
- CENPA (centromere protein A)
- CSE1L (chromosome segregation 1 like)
- DLGAP5 (DLG associated protein 5)
- EIF1AX (eukaryotic translation initiation factor 1A X-linked)
- FOXM1 (forkhead box M1)
- H2AX (H2A.X variant histone)
- KIF14 (kinesin family member 14)
- KIF20A (kinesin family member 20A)
- LAPTM4B (lysosomal protein transmembrane 4 beta)
- NUP98 (nucleoporin 98 and 96 precursor)
- ODC1 (ornithine decarboxylase 1)
- PBK (PDZ binding kinase)
- PLAC8 (placenta associated 8)
- PLK1 (polo like kinase 1)
- POSTN (periostin)
- PTTG1 (PTTG1 regulator of sister chromatid separation, securin)
- RACGAP1 (Rac GTPase activating protein 1)
- SPDL1 (spindle apparatus coiled-coil protein 1)
- TACC3 (transforming acidic coiled-coil containing protein 3)
- TYMS (thymidylate synthetase)
- UBE2C (ubiquitin conjugating enzyme E2 C)
- ZWINT (ZW10 interacting kinetochore protein)

Set: BRD-K09549677_-666_MCF7_24.0_h_10.0_um
